Gene list: LJP009 A375 24H-JWE-035-3.33
Species: Homo sapiens
Database: Enrichr library LINCS L1000 Chem Pert
Set type: genes differentially expressed after treatment with a drug or compound
Resource: https://clue.io/

Up-regulated or higher (87):
ZNF274, G6PD, ORAI3, COX7A1, IL6, EGR1, H2BC12L, MAPRE2, BIK, NUPR1, ISCU, SERPINB9, BAX, SSX1, CYFIP2, MGLL, QPCT, PPM1D, CEMIP2, CCN5, POLG2, BHLHE41, IER5, ATF3, ADIRF,
BTG2, KYNU, MVP, LIMCH1, CLGN, JAK1, UCP2, TPP1, CYBA, FABP4, CAV2, HLA-DQA1, STOM, PDE4B, CCNG2, DDB2, SLC2A1, MET, SESN1, NR4A2, ANKRD10, FDXR, SLC16A6, TRIM22, NOL3,
SYNM, CAV1, NNMT, CLIC3, ALDOA, GPRC5A, DUSP4, SCCPDH, VAT1, INPP4B, CYP1A1, H2BC12, TPD52L1, ZMAT3, H1-2, CD47, DNAJC6, EEF1A2, CDKN1A, GABBR2, WDR26, TFAP2A, HHEX, H2AC6, PHYH,
PHLDA3, SHTN1, SQSTM1, TFF1, MYO6, PLAAT3, NEBL, H2BC5, SERPINB1, RPS27L, NEFL, MCAM

Down-regulated or lower (71):
- ACTL6A (actin like 6A)
- ATF1 (activating transcription factor 1)
- ATP2C2 (ATPase secretory pathway Ca2+ transporting 2)
- AUTS2 (activator of transcription and developmental regulator AUTS2)
- CA12 (carbonic anhydrase 12)
- CCND2 (cyclin D2)
- CCNE2 (cyclin E2)
- CDC25A (cell division cycle 25A)
- CHEK2 (checkpoint kinase 2)
- CLPX (caseinolytic mitochondrial matrix peptidase chaperone subunit X)
- COL3A1 (collagen type III alpha 1 chain)
- COL6A1 (collagen type VI alpha 1 chain)
- CTDSPL (CTD small phosphatase like)
- DCK (deoxycytidine kinase)
- DLK1 (delta like non-canonical Notch ligand 1)
- DMD (dystrophin)
- DSCC1 (DNA replication and sister chromatid cohesion 1)
- EMX2 (empty spiracles homeobox 2)
- FCGRT (Fc gamma receptor and transporter)
- FKBP11 (FKBP prolyl isomerase 11)
- FST (follistatin)
- GGH (gamma-glutamyl hydrolase)
- GINS1 (GINS complex subunit 1)
- GINS2 (GINS complex subunit 2)
- GRWD1 (glutamate rich WD repeat containing 1)
- HOPX (HOP homeobox)
- HSD17B11 (hydroxysteroid 17-beta dehydrogenase 11)
- IGF1 (insulin like growth factor 1)
- IMPA2 (inositol monophosphatase 2)
- ITM2A (integral membrane protein 2A)
- KRT5 (keratin 5)
- LPAR1 (lysophosphatidic acid receptor 1)
- MCM2 (minichromosome maintenance complex component 2)
- MCM3 (minichromosome maintenance complex component 3)
- MCM4 (minichromosome maintenance complex component 4)
- MCM5 (minichromosome maintenance complex component 5)
- MCM6 (minichromosome maintenance complex component 6)
- MFAP2 (microfibril associated protein 2)
- MRPS2 (mitochondrial ribosomal protein S2)
- MSH6 (mutS homolog 6)
- MYBL2 (MYB proto-oncogene like 2)
- NDRG2 (NDRG family member 2)
- PAICS (phosphoribosylaminoimidazole carboxylase and phosphoribosylaminoimidazolesuccinocarboxamide synthase)
- PARP2 (poly(ADP-ribose) polymerase 2)
- PCOLCE (procollagen C-endopeptidase enhancer)
- PDGFRA (platelet derived growth factor receptor alpha)
- PLTP (phospholipid transfer protein)
- POLE2 (DNA polymerase epsilon 2, accessory subunit)
- PPIF (peptidylprolyl isomerase F)
- PRPS2 (phosphoribosyl pyrophosphate synthetase 2)
- PSMG1 (proteasome assembly chaperone 1)
- PSPH (phosphoserine phosphatase)
- PYCR1 (pyrroline-5-carboxylate reductase 1)
- QKI (QKI, KH domain containing RNA binding)
- RBP1 (retinol binding protein 1)
- RFC4 (replication factor C subunit 4)
- RGS4 (regulator of G protein signaling 4)
- RPS4Y1 (ribosomal protein S4 Y-linked 1)
- SERPINB2 (serpin family B member 2)
- SFRP1 (secreted frizzled related protein 1)
- SNX7 (sorting nexin 7)
- SORBS3 (sorbin and SH3 domain containing 3)
- SPRED2 (sprouty related EVH1 domain containing 2)
- STMN1 (stathmin 1)
- THY1 (Thy-1 cell surface antigen)
- TMEM109 (transmembrane protein 109)
- TPM1 (tropomyosin 1)
- UAP1 (UDP-N-acetylglucosamine pyrophosphorylase 1)
- UBR7 (ubiquitin protein ligase E3 component n-recognin 7)
- UNG (uracil DNA glycosylase)
- WT1 (WT1 transcription factor)
